Organism: Homo sapiens
Source: Harmonizome dataset LINCS L1000 CMAP Chemical Perturbation Consensus Signatures
Set type: small molecule perturbation
Association: gene-small molecule associations by differential expression of gene following small molecule perturbation
Measurement: gene expression by L1000 assay

Increased expression (268):
ZNF10, TRIP4, VCPIP1, ZSCAN32, TNKS2, CFAP43, ZNF84, CENPC, THAP9-AS1, ZNF75D, AAGAB, ZBTB6, MPPED2, GOLGA6A, PIGG, BTD, BTN3A3, TMEM254, LRP2BP, MNS1, PRDM4, AP3S2, ARHGAP25, EOLA2, BRS3,
ZNF510, PI4K2A, SDF2L1, RINT1, ZNF695, FAM204A, ADD3, CENPI, CCDC121, BBS9, NSUN7, GNA11, MOCOS, MTO1, LGSN, RIPK1, CD2, ZNF768, WAPL, ARSB, KLHDC10, XIAP, TRAPPC3, STEEP1, PARP12,
ZNF184, QTRT2, R3HCC1L, PDIA3, KLRC3, USP53, MC3R, NMT1, SEC22A, GNAT3, SLTM, HAUS3, PPWD1, CENPQ, HLA-DMA, PGAP3, IQCH, TXNIP, THAP9, EYA1, ACSM3, NEMP1, KLF3-AS1, KIFBP, ZCCHC8,
TMEM39A, VKORC1, BTN2A2, MANEA, TTC17, STYK1, SECISBP2, PDE10A, ADCY10, METTL4, ZKSCAN5, SLC35B1, PIK3R3, ZNF770, BTRC, IL11RA, DERL2, MMP20, CROCCP2, POLR2C, AGA, KLRK1, CBLL1, TXNRD3, REPS2,
NFS1, TBC1D19, DIAPH3, TENT5C, XCR1, PIWIL1, COBL, TRMT2B, METRN, KDM7A, HARS2, IFT56, DEFB126, BTN3A2, TMX2, GALNT11, STAG1, LANCL1, NAP1L2, KERA, JAK2, TMEM41B, GLCE, HGSNAT, CNTLN,
ZNF518A, TRAPPC11, TTC21B, TMEM134, SETD2, GCC1, ZBTB14, CNOT2, CCL5, TAC1, GZMA, FAM149B1, TBC1D15, ACAD8, EXOC7, TNPO3, BANP, OFD1, RAB40A, C2orf42, MED21, ANKMY2, AGO4, ETFDH, THUMPD1,
VPS50, MCM9, RAB9BP1, PHGDH, AKAP7, LGR5, ABI3BP, IFT74, COG5, EZH2, RBM48, RAB3GAP1, UGT8, ZNF480, ZNF571, ZNF767P, PTN, BLZF1, SEMA3E, BRD8, PLK4, SLC35F5, MTNAP1, MFAP3, TAP2,
OGA, BMP5, CPEB3, EOLA1, SNIP1, WIF1, CENPU, HRH4, ABCC10, FSCN1, ZNF329, ABHD5, GCNT2, ICMT, ERO1B, CALCB, POLR1HASP, MAP3K7, CNOT8, TVP23B, PPP4R3B, HERC4, PDHA1, ZBTB5, GNRH1,
RBM6, MIS12, KLRD1, BCAN, BCL2L13, ARMCX5, DDI2, IP6K2, ZRSR2, STC1, HEXB, CRELD2, CDCP1, WDR33, ZNF140, EDDM3A, KIN, CPM, GPX5, TAPBPL, PELO, ZMYM1, STX18, TBX3, PRKAB1,
APTX, UFSP2, CEP152, SLC67A2, TGFBR1, SLC33A1, TMEM144, ERCC5, OR2F2, LSM8, EPPIN, TRPS1, CDK19, AP4E1, TSPYL1, CSTF2T, H2AC8, DMP1, DLX2, CDC23, TUBB1, STK26, CD247, OR1E1, ZNF234,
ZBTB33, ING4, TUBAL3, SCN11A, RFC1, ARHGEF7, ACTR6, SSX1, MAD2L1BP, LRAT, FRK, KLRB1, TENT5A, IRF2, IFNA16, ING2, TLR3, PCCB

Decreased expression (263):
ENTPD6, MYBL2, FSTL3, DNM1, SH2B2, TRIP10, LOXL1, PYGB, SMG5, VASP, ARMC6, CACNB3, GSTM1, PCIF1, CSK, SH3GL1, LILRB1, PRB1, AICDA, EBI3, DBNDD1, GFUS, CACNB4, TERT, SBNO2,
SIPA1L3, GTF2F1, PRKCD, CACNB1, ARID5A, MMP24, STRN4, PIP4K2B, GRINA, SASH3, GSTM2, SPPL2B, SPIDR, ITGB4, NHLH2, LZTS3, ARHGDIA, PRB3, RPS6KA4, GIPC1, CNN2, HR, FOXK2, HOXA6, TOMM20,
SUGCT, DMAC2, TPM4, NR6A1, PELP1, TLN1, HOXA3, CAD, PADI1, SLC35C1, LIMD2, SLC17A9, PYY2, BCAS4, LMTK2, TGFB1, ORAI2, MYO9B, MGAT4B, CNOT3, LILRB3, RUSC2, PLA2G3, GNAO1, RAB3D,
PKN1, ADAM19, TFEB, RAPGEF1, SH3BP2, NOP14-AS1, EVPL, FAM193B, KIF1C, YWHAE, B4GALT7, ABR, LAPTM5, DTX2, NEUROD6, PPP1R13L, SYT2, HS6ST1, USF2, PTPN9, ADH1B, LDHA, ALPP, OR10H1, ABCG4,
PDLIM7, RBM15B, HMHB1, MYBBP1A, KDELR1, SOCS7, GPC1, DEAF1, LOX, PAK4, SPTBN1, PRB4, HTR5A, ACTA2, PRMT2IP, ABCA4, BIK, N4BP3, TPM2, YBX3, VAPB, PLPPR2, AHNAK2, RARRES2, ACTL6B,
FOXP3, ZDHHC24, RRP1, MARK4, OSM, PPM1G, SPTAN1, SPRR2B, MSC, NT5C3A, ATP13A2, CAPN5, ATP2B2, SFXN1, PDGFA, GET3, CCT8, PEPD, MAPKAPK3, RNF31, TGIF2, DDX39A, MC1R, PLAAT3, LILRA4,
UBE2NL, TBC1D16, ACVR2A, HGH1, ERN2, KLK15, FUT6, CLIP3, CC2D1A, COPE, PPA1, MYH7B, LTA, PRICKLE3, ZMAT3, FBXO41, ZBTB7B, NPDC1, CTIF, SLC6A6, RFX2, BATF3, ZBTB32, AGPAT2, UQCC1,
BORCS8, LILRB4, PLAAT2, BRMS1, AKAP1, CSDC2, NABP2, CDR2L, SAMD4B, ALS2CL, SYNPO, DRC4, PPP5C, HSF1, CEBPA, KMT2B, GRIK5, GADD45GIP1, HUWE1, UBR5, PPP1R14B, PAFAH1B3, NCLN, PLD2, AHCY,
EPS8L2, SHFL, PLK3, CLPP, GPI, ZNRF4, TPI1, HNRNPL, OXTR, MYL9, MRPL4, BOP1, HOXC8, POLD1, NACC2, SEMA6B, B3GNT3, UPB1, SYNE3, LRRC32, WDR43, VAC14, PTGES2, RAB3IL1, IER3,
SLC66A1, CDX1, RARG, COL10A1, KCNQ1DN, AOX1, TOP6BL, CAPN15, MEGF8, NRCAM, PML, ST6GAL1, DTX4, PPP6R1, GGT5, CAMK2A, VEGFB, DOCK2, ZNF335, RAB3B, IFT88, IFNGR2, PSMF1, IRAK3, MISP,
RRS1, FKBP8, FUT3, IFT22, UAP1L1, GRIN1, MCC, B4GAT1, SNAI1, CDKL2, PLPPR4, HPD, GATM

Gene set: BRD-K41307047
